Organism: Homo sapiens
Source: Enrichr library Gene Perturbations from GEO
Set type: genes differentially expressed after knockdown, knockout, mutation or overexpression of the named gene
Resource: http://www.ncbi.nlm.nih.gov/geo/

Up-regulated or higher (206):
AAK1, ABCA12, ACTL6B, ACVR2B, ADAMTS5, ADGRB3, ADGRL3, AMH, AMY2B, ANK2, ANKRD36, ANKRD36B, ANO3, ARL4C, ASCL1, ASNS, ATAT1, ATP1A3, ATP6V1G2, ATP8B1, B3GALT2, BAHCC1, BRCA2, BRIP1, BTG1,
C8orf44, CACNG2, CAMK2B, CAMTA1, CAPN15, CDC42, CDT1, CEBPB, CEBPG, CENPF, CENPI, CEP295, CHAC1, CHGA, CLASP2, CLIP3, CNTN1, CNTNAP2, CXXC4, DACH1, DDC, DDIT4, DDX25, DET1, DGKI,
DHFR, DHRS2, DPP6, DPY19L2P2, DSN1, DTL, DUSP26, DUSP8, E2F8, ELOVL2, ENDOG, EPAS1, ERBB4, ERCC4, EYA1, FBXW12, FEV, FLRT3, GABRB3, GDAP1L1, GINS2, GNAO1, GNG3, GRIA2, GRM8,
GTF2H3, GUSBP3, H1-2, H2AC11, H2AC6, H2AC8, H2BC10, H2BC12, H2BC12L, H2BC14, H2BC21, H2BC5, H2BC7, H2BC8, H3C10, HAND1, HPGD, HTR1E, ICA1, IGF2, ISG15, JUN, KCNAB1, KCNB1, KCNK3,
KIAA1661, KIF5C, KIT, KLF11, KLHL29, KLRG1, LBR, LINC00328, LINC00342, LOC100272216, LOC100289109, LOC100294341, LOC646934, LRCH1, LRRN3, LRRTM2, MAP3K5, MAP7, MAPT, MAT2A, MATCAP2, MBTD1, MCM4, MCM5, MGC12488,
MIOS, MIR124-1HG, MYO16, MYT1, MYT1L, NACAD, NAP1L3, NDC80, NELL1, NELL2, NFASC, NLGN4X, NOS1AP, NRXN2, NSG2, NSUN6, NUDT11, OXTR, PGAP4, PGBD5, PHACTR1, PIK3R1, PLCL1, PLGLA, PLGLB1,
PLXNC1, POU4F2, PRIM1, PRO2964, PTBP2, PTPRN, RALGPS2, RCBTB2, REEP1, RGS4, RGS7, RHOB, RUFY3, RUNDC3A, RUNDC3B, SCN3B, SHC3, SLC18A2, SLC1A4, SLC27A2, SLC7A11, SLC7A5, SNAP91, SOBP, SORBS2,
SPOCK3, ST6GALNAC5, STMN4, STXBP5L, SUZ12P1, SV2C, SYN1, SYT11, SYT17, SYT5, TACC2, TBX3, TEX15, TIMP1, TSPAN7, TXNIP, UBXN8, UCN, VAMP2, VEGFA, VLDLR, XRCC2, YEATS4, ZFP69B, ZMAT4,
ZNF160, ZNF302, ZNF331, ZNF529, ZNF804A, ZNF91

Down-regulated or lower (394):
ABCB4, ABCD2, ABHD5, ACSF2, ADAMTS3, ADAMTS9, AHNAK, AK5, ALDH1A3, AMMECR1, ANPEP, ANTXR1, ANXA11, ANXA2, ANXA2P2, ANXA4, ARHGAP6, ARHGEF3, ARHGEF6, ARID5B, ARL6IP5, ARSJ, ASS1, ATP7A, ATXN1,
B2M, B4GALT6, BAALC, BACH2, BAG3, BAK1, BCL11A, BDH2, BDNF, BLVRB, BMAL1, BMAL2, BTN3A2, BTN3A3, C1orf115, C5orf15, C6, C7, CALB1, CALCOCO2, CAP2, CAPNS1, CASP6, CAST, CAVIN1,
CCL2, CCN1, CD9, CD99, CDH11, CHRM3, CHST11, CIB1, CLU, CMAHP, CNN2, COL3A1, COL4A1, COL5A1, CORIN, CPVL, CRABP1, CREB3L2, CRELD1, CRLF1, CRYM, CRYZ, CSRP2, CTNND1, CYBRD1,
CYP2J2, CYTL1, DCN, DDX60, DENND1A, DISC1, DKK1, DKK2, DNAJC15, DNAJC22, DPT, DPYSL3, DUSP22, DZIP1, EDNRA, EFEMP2, EFNA4, EFR3A, EHBP1L1, EHD4, EIF2AK3, EIF5A2, ELK3, ELMO1, EML4,
EMP2, ENC1, EOGT, EPB41L5, EPS8, F2R, FAH, FAM111A, FAM114A1, FAM13A, FAM30A, FAT1, FBN1, FBXL7, FCGRT, FERMT2, FILIP1L, FKBP14, FLNA, FN1, FNDC3B, FOXC1, FRMD4B, FSTL1, FZD7,
GAD1, GAREM1, GBP2, GJA1, GLRX, GLYR1, GM2A, GNG11, GNG12, GPC3, GPNMB, GPR22, GPR37, GPRC5C, GRM7, HAS2, HEBP2, HEG1, HGF, HLA-C, HLA-E, HLX, HS3ST2, HS3ST3A1, HTR2B,
HTRA1, ID4, IFI44, IFI6, IFIT1, IFITM2, IFITM3, IGFBP3, IGFBP4, IGFBP6, IGSF1, IL13RA1, IL15, IQGAP1, IQGAP2, IRF6, ITGA2, ITGA4, ITGA6, ITGB5, ITM2A, ITPKB, JAM2, KCNJ2, KCNK1,
KCTD12, KDELR3, KYAT3, LAMC1, LAMP5, LBH, LDB2, LEPR, LGALS1, LGALS3, LGR5, LHFPL2, LHFPL6, LIFR, LIMA1, LOXL2, LRCH3, LRP10, LRP1B, LRP4, LRRC17, LTBP1, LUM, MAB21L1, MAB21L2,
MAN1A1, MAN2A1, MAOB, MAPKAPK2, MATN3, MEF2C, MEIS3P1, MFAP4, MFHAS1, MFN1, MGLL, MGP, MITF, MMP2, MYL12A, MYLIP, MYLK, MYO10, MYO1E, MYO5C, MYO6, MYRIP, NACC2, NAV2, NBEA,
NCALD, NDNF, NEBL, NEO1, NEUROG2, NID1, NID2, NLGN1, NOTCH1, NOTCH2, NOTCH3, NOX3, NPC2, NPL, NPY, NQO1, NT5E, NTM, NTRK1, NTS, ODAM, OLFML1, OLFML3, OTOR, PALM2AKAP2,
PARK7, PBX1, PCDHA1, PDE4B, PDGFD, PDGFRA, PDGFRL, PDIA5, PDLIM1, PDZRN3, PGGT1B, PHACTR2, PI15, PIR, PLAGL1, PLAT, PLBD1, PLCE1, PLEKHA6, PLK2, PLS3, PMP22, POPDC2, PPFIBP1, PPFIBP2,
PPIC, PPP1R13B, PRKCA, PROM1, PRR16, PRSS12, PSD3, PSMB8, PTGER2, PTN, PTPN14, PTPN3, PTPRE, PTPRG, PXDN, PYGL, RAB20, RAB21, RAB27A, RAB38, RAI2, RASL11B, RBPMS, RELN, RET,
RGS13, RGS2, RGS20, RHBDF1, RHOC, RIGI, RIT1, ROR1, RORB, RPRM, RRAS, S100A10, S100A11, S100A4, S100A6, SAT1, SCN9A, SCRG1, SDCBP, SDF2L1, SEL1L3, SEMA3A, SEMA3C, SERPINB1, SERPINE2,
SERPINF1, SERPING1, SERPINH1, SFRP1, SH3TC1, SIK2, SLC27A6, SLC2A10, SMAD3, SNAI2, SNAP23, SOAT1, SOHLH2, SOSTDC1, SOX9, SP110, SPOCK1, SPRY1, SPRY2, SRPX, SSPN, STAT3, STEAP1, STON1, SYPL1,
TAX1BP3, TCF7L1, TCF7L2, TENM4, TFPI2, TGFBR2, TGIF1, TJP2, TMC6, TMEM100, TMEM123, TMEM248, TMEM50B, TNFAIP6, TNFRSF1A, TNFRSF21, TNS1, TNS3, TOM1L1, TP53I3, TP53TG1, TPBG, TPM1, TRAM2, TRIB2,
TRIL, TSPAN12, TSPAN6, TSPAN8, TWSG1, USP18, VANGL1, VCAN, VIM, VIP, WIPF1, WIPI1, WLS, WWC3, XYLT1, YAP1, ZCCHC24, ZHX2, ZMAT5

Gene list: PARK7 KD human GSE17204 sample 2446
Study: GSE17204
